# BRD-A45498368_WYE-125132_MDAMB231_3_h_1.11_um

Organism: Homo sapiens
Source: Harmonizome dataset LINCS L1000 CMAP Signatures of Differentially Expressed Genes for Small Molecules
Set type: small molecule perturbation
Association: gene-small molecule associations by differential expression of gene following small molecule perturbation
Measurement: gene expression by L1000 assay

Increased expression (40):
- 1060P11.3
- ADD3 (adducin 3)
- AHNAK2 (AHNAK nucleoprotein 2)
- AKR1C1 (aldo-keto reductase family 1 member C1)
- AKR1C2 (aldo-keto reductase family 1 member C2)
- AKR1C3 (aldo-keto reductase family 1 member C3)
- AMDHD2 (amidohydrolase domain containing 2)
- ARL4C (ARF like GTPase 4C)
- BHLHE40 (basic helix-loop-helix family member e40)
- CD55 (CD55 molecule (Cromer blood group))
- CDC25B (cell division cycle 25B)
- CRYAB (crystallin alpha B)
- DSP (desmoplakin)
- DUSP4 (dual specificity phosphatase 4)
- E2F2 (E2F transcription factor 2)
- GPNMB (glycoprotein nmb)
- HERPUD1 (homocysteine inducible ER protein with ubiquitin like domain 1)
- LOC100505650
- MX1 (MX dynamin like GTPase 1)
- NAV2 (neuron navigator 2)
- NDRG1 (N-myc downstream regulated 1)
- NEFL (neurofilament light chain)
- NPC1 (NPC intracellular cholesterol transporter 1)
- NUPR1 (nuclear protein 1, transcriptional regulator)
- PAEP (progestagen associated endometrial protein)
- PAK1 (p21 (RAC1) activated kinase 1)
- PDGFC (platelet derived growth factor C)
- SCGB1D2 (secretoglobin family 1D member 2)
- SCGB2A1 (secretoglobin family 2A member 1)
- SELENBP1 (selenium binding protein 1)
- SFN (stratifin)
- STC2 (stanniocalcin 2)
- TFPI (tissue factor pathway inhibitor)
- TFPI2 (tissue factor pathway inhibitor 2)
- TGFBI (transforming growth factor beta induced)
- TPBG (trophoblast glycoprotein)
- TPSAB1 (tryptase alpha/beta 1)
- TPSB2 (tryptase beta 2)
- VCAN (versican)
- ZFP36 (ZFP36 zinc finger CCCH-type)

Decreased expression (31):
JPT1, SNAP25, TMPRSS2, CADM1, BANK1, LTF, PYCARD, SPOCK2, ALDH1A3, P2RX5, ACTN1, CYTL1, TBX2, CD24, LCN2, GALNT3, CDC25A, PDE4B, MYBPC1, GOLM1, MAOA, FABP5, C1orf116, GNAS, CREB1,
TFAP2B, CYP1B1, CEACAM1, SOBP, GAL, NPY
